Population Tissue-Resident Inflamed Mucosal GSE116139 1
Homo sapiens, Enrichr library RNAseq Automatic GEO Signatures Human

Study: GSE116139
Set type: genes differentially expressed between conditions of a GEO RNA-seq study

Up-regulated or higher (250):
DUSP10, NEU1, ATF3, ZSWIM4, HSPA1A, IDS, CREM, TSPYL2, PELI1, RP11-437B10.1, HNRNPLL, TRA2B, MCL1, RAB11FIP1, PHLDA1, RGCC, LAG3, RGS1, TOX, CYCS, AMD1, ZFAND5, NFKBIZ, DNAJA1, RGS2,
ZYG11A, TSHZ2, CFAP20, FRMD4B, RGS9, IL1R1, SLC44A4, EIF4A3, ZFYVE28, PRDM1, DNAJB4, CITED2, CMB9-22P13.1, SLC6A6, IRF4, CD40LG, AREG, IL2RA, PFKFB3, ID1, TOB1, NABP1, NAF1, CD44, GPCPD1,
PPP1R15A, SERPINB9, SPPL2A, TOX2, NDFIP2, PTGER4, RNF19A, BTG3, TFRC, BCL6, TNFRSF9, FAM174B, LMNA, RP11-465B22.3, LGMN, RP11-693N9.2, NFKBIA, DNPH1, CHST11, CCNL1, TNFSF9, SDC4, VMP1, BEST1, NEDD9,
HSPA2, H3-3B, TRAF1, BTG2, DUSP5, IFRD1, TRAF3, ZNF331, NCOA3, RASGEF1B, TNF, ARID5B, UBE2S, KLF6, KDSR, TYMP, ZNF282, GLA, TRIB1, VIM, PHTF1, SRGN, DDIT4, SERTAD1, GPR137B,
CTSD, NAMPTP1, IFFO2, AKIRIN2, ICA1, PMAIP1, CPNE7, SNAPC1, ZNRF1, IER5, DUSP6, NR4A2, CLIC1, DTNBP1, RP11-16E23.4, GPR183, FOS, PDCL3, FTH1, BCL2A1, EGR2, PGP, RHOH, EZR, SENP7,
BATF, SRSF7, DNAJB1, DUSP4, GRB10, SAT1, NR4A1, TSC22D3, ICOS, IGHV1-3, EGR1, NIBAN1, SLC2A3, IQGAP1, CCNH, HSP90AB1, CTSA, PLCG2, PPP1R15B, CKLF, HSP90AA1, TMEM200A, PNRC1, NAMPT, TUBA1A,
PER1, EGR3, KLHL15, STIMATE, FBLN7, JMJD1C, LEKR1, CSF1, NDUFV2, ANXA1, RASAL3, STAT3, CHMP1B, CYTIP, RAPGEF6, CD83, PTPRJ, DUSP1, CCL4, GEM, LETM2, TUBB2A, NR4A3, PTTG1, EPHA1,
GABPB1, CIMAP1B, ADGRE5, NUDT4, ZC3H12D, ITM2C, PLEKHG2, NUDT14, RUNX3, JUN, AHR, MYADM, SGK1, CTLA4, ARPP19, FOSB, JUNB, SRGAP3, CXCR4, IL6ST, JUND, SOCS3, SBDS, PRXL2C, EML3,
HIPK1, ELF1, DUSP2, ZNF831, IFNG, ARL4A, RHBDD2, PHTF2, ANKRD28, DDX3X, ZFP36L2, GPR107, CSRNP1, CDC42EP4, RHOC, UBE2SP2, REL, TAGAP, IL10, BTG1, JAZF1, JAK3, TNIP3, P3H1, NFIL3,
LDLR, CD69, GLUD1, NAB1, ID2, NFKBID, LDLRAD4, HSPH1, ARHGEF40, FFAR3, GALNT1, HSPA1B, ATP1B1, YPEL5, ZFP36, EHD4, PTMS, TNFAIP3, LY96, TENT5C, EIF1, EMP1, ALG13, NANS, STK17B

Down-regulated or lower (250):
ACP1, ADD3, AFG2B, AGAP1, AGK, AKR1B1, AKR7A2, AMACR, AMIGO1, APIP, APOL3, ASF1A, ATP5F1A, B3GALNT1P1, BIN1, BIN2, BLMH, BRIP1, BRIX1, BTN3A2, BTN3A3, BUB3, C12orf75, C14orf119, C1orf74,
CALCOCO1, CBLL1, CCDC51, CCNDBP1, CCR9, CD47, CDC25B, CDC42SE1, CDCA4, CDCA7L, CEACAM21, CEP57, CERKL, CH507-9B2.3, CISH, CLIC3, COA5, CRBN, CTD-2207O23.3, CYB561D1, CYFIP2, DAXX, DDX23, DENND10, DHFR2,
DIS3L, DPEP2, DPYD, DRC2, DUS4L, DUSP8P5, EAPP, EGLN2, EIF4EBP2, FAM32A, FBXO30, FCMR, FDFT1, FNTA, FRY, GBP4, GFI1, GIMAP1, GIMAP1-GIMAP5, GIMAP2, GIMAP4, GIMAP5, GIMAP6, GIMAP7, GPATCH11,
GSKIP, GSPT2, HOPX, HSD11B1, HYLS1, ICAM2, IL16, IL24, IMP3, INPP5K, INTS5, ITGA4, ITGAM, ITGB1, KIF2A, KLF13, KLF3, KLHL9, KLRG1, LBH, LDHB, LDLRAP1, LEF1, LEO1, LIG4,
LITAF, LTB, LTO1, LUC7L3, LYAR, M6PR, MAT2B, MCUB, METTL18, MFNG, MIEF1, MKRN1, MOB2, MRFAP1L1, MRM2, MRPL46, MRPL9, MRPS18A, MRPS18B, MRPS26, MTO1, MYBL1, MYO6, NBDY, NBN,
NCR3, NECAP2, NHERF1, NHSL2, NIFK, NOSIP, NSG1, NSUN5P1, P2RY8, PAGR1, PATZ1, PCMTD2, PDCD2, PDIK1L, PELI2, PEX11B, PEX12, PLAAT4, PLAC8, PLEKHA1, PLEKHF1, POFUT4, POMGNT2, PPWD1, PSIP1,
PSMB8, PSMG2, PTGR3, PXN, PYM1, RAB29, RAP1GAP2, RASGRP2, RBL2, RCSD1, REST, RHEBL1, RIMOC1, RIPOR2, RNF43, RP11-144C15.2, RP11-423H2.1, RPA2, RPUSD2, RRP8, RUVBL1, S1PR1, S1PR4, S1PR5, SAMHD1,
SBK1, SDHAF1, SEC23IP, SELPLG, SLC35A4, SMIM35, SNAI3, SORL1, SRP9, STAG3L3, STAT1, STK38, TAF9, TAOK3, TBCEL, TBP, TDP2, TES, THOC3, TIPE2, TKTL1, TLE5, TMBIM1, TMEM203, TMEM204,
TMEM223, TMEM256-PLSCR3, TMEM71, TPP2, TRAF3IP3, TRGC1, TRGV10, TRGV2, TRIM21, TRIM52, TSPAN18, TSPAN32, TTC9C, TTYH2, TXK, TXNIP, TYW3, UBE2F, UPP1, USP45, USP46, UTP25, VCL, VPS36, VSIG1,
WNT7A, XKR8, YAE1, YPEL3, YTHDF2, ZHX1, ZKSCAN1, ZKSCAN4, ZNF134, ZNF146, ZNF175, ZNF22, ZNF252P, ZNF28, ZNF33B, ZNF408, ZNF443, ZNF511, ZNF613, ZNF737, ZNF766, ZNF770, ZNF777, ZNF91, ZNF92
